Organism: Mus musculus
Source: Enrichr library Gene Perturbations from GEO
Set type: genes differentially expressed after knockdown, knockout, mutation or overexpression of the named gene
Resource: http://www.ncbi.nlm.nih.gov/geo/

Up-regulated or higher (356):
2700099C18Rik, Abca1, Abcc3, Acta2, Actg2, Adamts12, Adgrf5, Aebp1, Aff4, Agps, Agtr1a, AI503316, Akt3, Aldh2, Alpl, Amd1, Amd2, Ano1, Aoc1, Apod, Apoe, App, Aqp5, Ar, Arg2,
Arl6ip5, Atf3, Atp6v1b1, Atraid, Axl, Bace1, Bgn, Bhlhe41, Btg2, Cab39l, Capn8, Cav1, Cav2, Ccdc80, Ccl3, Cd164, Cd200, Cd24a, Cdcp3, Cdh11, Cdh13, Cdh5, Cdk19, Cdk8, Cdo1,
Cfap68, Chi3l1, Chka, Clec2d, Clip4, Cnn1, Col15a1, Col1a1, Col1a2, Col3a1, Col6a1, Col6a2, Col6a3, Coro2a, Cp, Cpq, Crabp1, Crct1, Crispld1, Csrnp1, Cst3, Ctsl, Cxcl14, Cxcl15, Cyp3a25,
Cyp3a57, Cyp3a59, Dcn, Ddi2, Ddx5, Dipk1a, Dkkl1, Dpt, Dst, Dusp1, Ecrg4, Ednra, Eef2, Egr1, Eif4a2, Elapor1, Eln, Emcn, Entpd1, Eps8, Erbb3, Erbin, Errfi1, Esr1, Etv1,
Fabp4, Fbn2, Fbxw11, Fcgrt, Fgfr1, Fhip1a, Fmod, Fn1, Fos, Fosb, Fstl1, Fxyd2, G6pdx, Gadd45a, Gadd45g, Gas1, Gas6, Gatm, Gclc, Gem, Glg1, Glt28d2, Glul, Gm6402, Gng12,
Gpc6, Gpx3, Grina, Gsn, Gsr, H1f2, Hba-a1, Hbb-b1, Hbb-bt, Heg1, Hey1, Hp, Hpse2, Hsd17b11, Hspa1b, Id2, Ido1, Ifitm2, Igfbp3, Igfbp5, Igfbp7, Il13ra1, Il17b, Il6st, Inmt,
Ints6l, Islr, Itga1, Itih5, Itm2b, Itm2c, Jak2, Jun, Junb, Jund, Kitl, Klf4, Krt14, Krt18, Krt25, Krt7, Krt71, Ktn1, Lama2, Lamc1, Lamp2, Lcn2, Lgals1, Lgr5, Lifr,
Lipa, Lncpint, Lpin1, Lpin2, Lrp1, Ltf, Lum, Ly6a, Ly6c1, Ly6e, Malat1, Mcl1, Mfap2, Mfap4, Mfge8, Mfsd2a, Mgp, Mkln1, Mlph, Mme, Mmp2, Mr1, Mtmr10, Myb, Myh11,
Myl9, Mylip, Mylk, Nbea, Ndrg1, Ndrg2, Nedd4l, Nedd9, Nek7, Nfil3, Nid1, Nr4a1, Nrbp2, Nrg4, Nrxn3, Nupr1, Olfml3, Osmr, Oxtr, Papln, Park7, Pcf11, Pdgfc, Pdgfra, Pdgfrb,
Pdlim3, Pgr, Phkb, Phyh, Piezo2, Plekhb1, Plet1, Plxdc2, Podxl, Postn, Ppfibp2, Ppp1r12a, Prdx6, Prelp, Prlr, Prom2, Pros1, Ptn, Pmp22, Qsox1, R3hdml, Rbms3, Rbpms, Rcbtb2, Reck,
Rev3l, Rgs2, Rgs5, Cck, Rmnd5a, Rmrp, Rn28s1, Rnf103, Rnf130, Rny3, Rpl3, Rpl35a, Rpl36a, Rplp1, Rps10, Rps17, Rps18, Rps20, Rps28, Rps4x, Rps5, Rps7, Rps9, Runx1, Cd36,
Scarb2, Scarna13, Scd1, Scn7a, Selenop, Serpinf1, Serping1, Setx, Sft2d2, Sftpc, Sgce, Sh3bgrl, Sh3d19, Sik1, Slc12a2, Slc25a23, Slc25a36, Slc38a11, Slc43a3, Slc44a4, Slc5a5, Slc5a7, Slc7a2, Smim3, Snora16a,
Snora3, Snora44, Snora69, Snora73a, Snora73b, Snora7a, Snord104, Snord14d, Snord57, Snord82, Sparc, Sparcl1, Ssbp2, Stat5a, Svil, Syn2, Tagln, Tanc2, Tcf4, Tchh, Tcim, Tcn2, Tgfb3, Tgfbr3, Tgm2,
Timp3, Tiparp, Tlcd4, Tmed3, Tmem176b, Tmem86a, Tmprss13, Tmprss2, Tnfrsf21, Tob1, Tox2, Trf, Trib1, Trp53inp1, Trps1, Ttc6, Txnip, Ube2q2, Vim, Vkorc1, Vtcn1, Wfdc2, Wsb1, Xbp1, Xist,
Zbtb16, Zbtb20, Zbtb8a, Zeb1, Zfp664, Zhx1

Down-regulated or lower (244):
H3c11, Ranbp1, Wdr1, Fermt1, H2bc1, Plrg1, Wnt5a, Dynll1, H19, Prep, Sprr1a, Lgals7, Anxa3, Ccnb2, Eno1b, H1f1, Sv2c, Exosc8, Smc4, Atp5if1, Gabrp, Adgra3, Tmsb10, Rad18, Ffar4,
Cacybp, Sprr2a1, Tinagl1, Dctd, Mki67, Serinc3, Usp1, Polr2f, Fgg, Mcm5, LOC433053, Mrps21, Tagln2, Mif, Krt19, Rnf126, Gm12070, Ybx3, Ect2, Atp5mc1, H2ac18, H2bc3, Upk3a, Tubb5, Fgb,
Cse1l, Trim17, Arhgdia, Ap1ar, Ehd3, H4c1, Eftud2, Nucks1, Nutf2, Grb14, Ccny, Tpm4, Plp2, Gm5523, Cldn4, H2ac23, Ccnd2, Ywhae, H2bc23, Snai2, Sack1b, Dynlt1a, Il33, Crispld2, Pcna,
H4c2, Hspd1, Stmn1, Cmah, Gm5177, H2bc6, Clu, Kif23, Snrpe, Large2, Tspan18, Slc6a15, Chsy1, Ptges3, Basp1, Ezh2, H2bc14, H3c3, Cdca7, Mt2, Trp53i11, Serinc2, Tenm4, Krt6a, H3c10,
Dnmt1, Cdk4, B2m, Cks2, Klf5, H1f5, S100a6, Ywhah, Jpt1, Ttyh3, H4c14, Set, Lsm8, Arpc1b, Glycam1, Gm6981, Kpna2, St8sia6, Sostdc1, Asf1b, Ccl21f, Smim38, Mt1, Canx, Rrm1,
Sprr2a2, Ccnb1, H4c12, H2bc9, H2ac21, Mir675, Cnn2, Tuba8, H3c14, H2ac19, Golim4, H2ac25, H2ac4, Cxcl13, Banf1, Jpt2, Cdk1, Lmo4, Bub1, Cnot9, Nrg1, Sox9, C1s1, Lmcd1, Hsp90aa1,
H2ac1, H3c6, Cd44, H2ac22, H4c16, HIST1H2AP, Ptbp1, Hspb1, Coro1c, Cdk2ap1, Lsm12, Sytl2, Serpinb10, Sdc1, H2bc8, H2az1, Col17a1, Ube2c, Emb, Sigmar1, Moxd1, Fxyd5, Eno1, Scarna17, H2bc7,
Eif3b, Cd79b, Ncaph, Ctse, Sgo2a, Gsta4, Mcm2, Racgap1, Crip1, Gm6682, Oasl2, H2ac15, H4c3, H2ac7, Slc7a5, Akr1b1, Sinhcaf, Dynlrb1, Rrm2, Mlf2, Jup, H3c13, Tuba1c, Hsp90b1, Rpl41,
Hmgb2, Ndufs7, Ticrr, Mcm4, Vcan, Rfc4, H4c6, Tuba1b, Pclaf, Aurkb, Sema3b, Srsf2, Uhrf1, Pcp4, Cks1b, Gm10481, H3c2, Bub1b, H4c4, Anxa5, Mcm7, Gapdh, Ostc, Rac1, Mest,
Hspe1, Gpx2, Usp18, Tmpo, Lamb3, Tecr, Serpinb11, Serpinb5, Actl6a, Isoc1, Pdia4, Ccna2, Plk1, Hmgn2, Septin11, Ccnd1, Sat1, Lyz2, Pdgfa

Gene list: Ovol2 KO mouse GSE53923 sample 1486
Study: GSE53923
